CPC010 HCC515 6H-t0516-4420-10.0
Homo sapiens, Enrichr library LINCS L1000 Chem Pert

Set type: genes differentially expressed after treatment with a drug or compound
Resource: https://clue.io/

Up-regulated or higher (49):
ABCA1, ACVR1, ALDOB, AMZ2, AOX1, ATG3, BSPRY, C5, CAPZA2, CDHR1, CEP97, CFAP68, CLN3, CXCR1, DMWD, EP300, ERAP1, ERGIC3, ERLIN1, FKBP4, GNL3L, GRM1, INVS, ITGB1BP1, KNG1,
MAP2K7, MVB12B, MYLK, NUBP2, ORC1, PAIP1, PAX8, PDE6G, PLAAT1, PLK1, PMAIP1, PNMA2, POLD4, PTK2B, PWP1, REEP4, RNF34, SH3BP5, SNHG20, SQOR, ST6GAL1, SYNGR3, TMEM258, VCAM1

Down-regulated or lower (40):
HIF3A, HES1, ID4, IMPG2, PPP1R9A, ALDH9A1, OGG1, KLF9, KCNQ1, EYA2, CDT1, COL4A3, DIPK2B, PTPN13, CLEC1B, DHRS2, CYP2A7, PPID, IGF2R, ALDOA, CD27, IDH2, COX7A2, CLCNKB, NPM1,
ASMT, ALDH2, IGFBP1, COX7B, NRG1, KCNK10, AAK1, MTMR1, OR7C1, BBS4, HROB, GPATCH1, ZNHIT2, CCDC33, MAP4K5
